Organism: Homo sapiens
Source: Enrichr library FANTOM6 lncRNA KD DEGs
Set type: genes differentially expressed after knockdown, knockout, mutation or overexpression of the named gene
Resource: https://fantom.gsc.riken.jp/6/

Up-regulated or higher (63):
AIFM2, ANAPC13, AP1M2, AP1S2, AP1S3, B4GALT4, BOLA2B, CCDC186, CD163L1, CD68, CMKLR2, COX19, COX20, CSTF3-DT, CYB5D1, DAP3, DARS2, DKK1, EMP1, FGF1, GNG11, GNL2, HMGB1P5, HNRNPA1L3, HPS5,
HSPE1, HSPE1-MOB4, HYPK, IMPDH2, ING5, ITFG2, KCNQ3, KRABD2, KRT34, KRT80, KRTCAP2, LAMB3, LBHD1, LENG8-AS1, LIAS, LINC02104, MAP1A, MAPKBP1, MICA, MYEOV, NABP1, NCSTN, NOSIP, PDCD11, PSG1,
PSTPIP2, RN7SKP11, RPL21P29, SNORA52, SNORD84, SNRPD2, SRP14, TIMM8A, TMEM87A, TRIAP1, ZC3H10, ZC3H7B, ZNF226

Down-regulated or lower (279):
TSEN54, ITPRIPL1, PPP3CB-AS1, NME7, APOO, VMP1, IGF2R, VASN, RPL7, TNFRSF21, BRCC3, PLXNC1, R3HDM1, SNORD43, TMEM168, DACT1, ZFPM2, PTGR1, SFRP1, EIF4ENIF1, SND1, DAG1, FGF14-AS2, TLE1, PCMTD2,
MGME1, NSMCE2, TBC1D12, FARSA, TRAF3IP2-AS1, MXRA7, CXCL1, TCF7, SLC4A3, SDHAP3, HSP90AA1, ITGB5, COMMD10, DNAL4, TNFRSF1B, ZFHX3-AS1, PYGO2, WDR19, SUCLG2, TFAP2C, MMP11, SMAGP, AGAP3, ZRANB3, MIF4GD,
ARL5B, CHST15, OPN3, RRAS2, RNU5D-2P, CMTM4, FKBP9, LOC100130207, LARGE1, CARS2, ITGB3, MRTFB, KHDC1, CRBN, AKTIP, METRN, ECH1, C2CD3, WDR5, LRIG1, TSPAN3, RNU5D-1, TRAPPC9, GBGT1, ARAP3,
MCCC1, UBE2E2, NTM, MED14, SPRED1, UBA3, ZNF85, ABHD8, ABCC4, C1QTNF6, REPIN1, LIMK2, PELI2, CPD, ZNF621, ZYX, A2M, SNX29, UBE2Q2, ADGRA2, PCSK9, BAALC, PTPN14, ATP6V0A2, PCDHGA5,
HLCS, C9orf72, PEX11B, SGPP1, BNIP3L, TPGS1, RPL29, POMGNT2, IRAG1, TLN1, RNU5A-1, UVRAG, COMMD1, PCDHGB3, E2F3, INPP5A, CHN1, XIAP, HTRA1, PDZRN3, TRIM47, DYRK4, SF3B3, CANX, SENP2,
WWC3, CEP63, FBLN7, MGMT, PEPD, CFAP46, FEM1B, SLF2, PDCD7, STX10, FAM53B, SASS6, FRA10AC1, GPC6, TANGO6, TMEM131L, FAHD1, YBEY, IGF2BP3, OPCML, RUSF1, RAI14, PCNX1, ESYT1, WNT2B,
FITM2, TMEM231, UST, BMF, ERV3-1-ZNF117, TUBB1, SETBP1, APBB2, RAMP1, PPP1R3F, STARD13, CUL9, VEZT, SECTM1, SFI1, SIAH2, P3H2, CXXC5, PCDHGA4, FBLN2, LONRF1, IFT81, FAP, DNAJC15, MAN1C1,
ST7-AS1, C1orf198, RUFY3, SRPK2, ABHD17C, METAP1D, PBX1, MVK, H2AX, ARHGAP6, ATP9A, TSHZ2, DECR1, MAP3K4, ST6GALNAC3, OBI1, SENP3, ZNF532, DTL, DOCK9, PABPC4L, IFNAR2, ERMP1, TFB1M, MLLT3,
ZNF354A, SMARCA4, VPS8, ERV3-1, MMACHC, MMD, PIGBOS1, PCDHGA3, EEF2, BTBD1, CARM1, AMFR, LY96, ZDHHC1, IL17RD, MBLAC2, DNAAF10, APOOL, CDK19, CNNM1, KCTD3, ECHDC2, PAN2, CHIC1, ILF3,
PER1, CYP7B1, COQ5, CPS1, MTA3, RPL3, MIR193A, CASTOR3P, PDGFC, LYPLAL1, EXOC2, TMTC1, ACAD9, GATAD2B, ZNF395, KIF3C, PCDHGA6, TBX2-AS1, SNX30, CACNA1C-IT2, INTS15, DYNC2H1, EARS2, FZD7, ADCK2,
ATP8B1-AS1, SNED1, SMG1P1, ARID5A, ZNF429, KRT10-AS1, POM121, SHROOM3, CPED1, MCU, KLHDC1, PCBP4, ULK1, VASH1, BBS9, ADD1, EBF3, TENT5B, CARF, STK33, AKAP13, VPS50, GAS7, ZNF839, COL15A1,
SNHG33, KDM3B, KLF11, CHMP6

Gene set: RP11-137L10.6-ASO_G0221817_04-DEGs
